Organism: Homo sapiens
Source: Harmonizome dataset Carcinogenome Chemical Perturbation Carcinogenicity Signatures
Set type: small molecule perturbation
Association: gene-small molecule perturbation associations by differential expression of gene following small molecule perturbation
Measurement: gene expression by L1000 assay

Increased expression (27):
- CHMP6 (charged multivesicular body protein 6)
- RPP38 (ribonuclease P/MRP subunit p38)
- JADE2 (jade family PHD finger 2)
- CSK (C-terminal Src kinase)
- RRS1 (regulator of ribosome synthesis 1)
- ADO (2-aminoethanethiol dioxygenase)
- MEST (mesoderm specific transcript)
- CHN1 (chimerin 1)
- MAP7 (microtubule associated protein 7)
- TESK1 (testis associated actin remodelling kinase 1)
- NOSIP (nitric oxide synthase interacting protein)
- SFTPB (surfactant protein B)
- LAP3 (leucine aminopeptidase 3)
- TXNRD1 (thioredoxin reductase 1)
- MMP2 (matrix metallopeptidase 2)
- PLP2 (proteolipid protein 2)
- NIT1 (nitrilase 1)
- STIMATE (STIM activating enhancer)
- TENT4A (terminal nucleotidyltransferase 4A)
- KIF20A (kinesin family member 20A)
- UVRAG (UV radiation resistance associated)
- SLC27A3 (solute carrier family 27 member 3)
- SNAP29 (synaptosome associated protein 29)
- GLRX2 (glutaredoxin 2)
- CCP110 (centriolar coiled-coil protein 110)
- CHEK2 (checkpoint kinase 2)
- H2BC21 (H2B clustered histone 21)

Decreased expression (21):
ZNF586 CCNB2 CDC20 PRPF4 LDHD OXA1L PCNA ITFG1 HEATR1 HSPB1 PKIG STMN1 SLC7A5 HMGCS1 GNAS HLA-DMA EDEM1 TCTN1 MAP4K4 PEG10 DCP1A

Gene set: CRCGN014_HEPG2_3H:C24
sorbic-acid 39.8 um perturbation at 3 h in HEPG2 (Carcinogenome)
